GSE228894_3_v_2_rnmt_mouse
Mus musculus (genes given as human orthologs), Harmonizome dataset RummaGEO Gene Perturbation Signatures

brain strain c57bl/6j wt na vs liver strain c57bl/6j carnmt1 ko na (RummaGEO, )

Study: GSE228894
Link: https://rummageo.com/term-search?q=GSE228894
Set type: gene perturbation
Association: gene-gene perturbation associations by differential expression of genes across RNA-seq samples from NCBI GEO
Measurement: gene expression by RNA-seq

Increased expression (1173):
NRK IHH ALG6 PRMT2IP SLC28A1 PSPH C1GALT1 EHHADH CDT1 ALDOB FGG STEAP3 VANGL1 PSMB10 PIP4K2C S100A9 WAS LGALS9 MASP2 FCGRT TMEM238 MCM10 MRPL12 MAN1A1 RASAL3
FETUB GALK1 TMEM51 ATF1 BTNL9 CAPN1 GDF2 STOM PTPRC AGPAT2 STX11 TOR4A MOCOS SLC22A3 AUP1 IFI35 TIMM8A PSD4 CLUH MYO1C DENND4A CEBPB TRAF3IP3 NR1H4 PDIA2
SPTB CTSC DENND2C MTHFD1 LPL EPS8L2 NR1I2 F13B CXCL12 CHST13 ABCA7 GMPR AMBP SNX5 PROC ELF4 LBP PCK2 MERTK SLC25A15 LRRN4 WAPL SLC36A2 CYTH3 PI4K2B
TSPAN8 RPS6KA1 AP1G2 TNFRSF14 CCDC88B CPN1 APEH DIAPH3 BHMT NUP210 HMOX1 ITIH4 PRTN3 MORC4 FGR F10 KCNAB2 PIK3CG HMGA1 TLCD4 COL18A1 SAA4 NPR1 LLGL2 FMO5
VWF ACOT12 GGTA1 PHLDA2 CIDEB CIT IGFBP4 SARDH FREM2 KLF3 NPR3 ITIH2 TAF1D TTC39A CDHR2 RABGGTB HAND2 IL10RB ATP8B4 TRPM5 ITGA3 PLEK SLC12A4 TSPAN33 ST3GAL6
TARS3 PEAR1 MFSD12 PIM1 GRAP2 CDH3 MTNR1B RBM47 STARD4 FAM117A ACMSD FAM241A ACSL5 PAPLN YOD1 C1orf115 DDX39A LYVE1 FTH1 RINT1 THBS1 NR3C1 IGFBP3 HLX SNX9
ITGA4 HABP2 USP25 GIMD1 GPR150 SVIL ARHGAP23 BNC1 SYNE3 PAQR9 IFRD2 PMP22 RHAG MPO PYGL ST3GAL4 MYO1D GART WDFY4 MTARC2 HHEX IKZF1 LDLRAP1 ALOX5 RNF43
SEC16B AMMECR1 GRIFIN PLPP2 SPTA1 ANXA7 TMC8 ERMAP MTHFD1L ELOVL1 JUNB RNF128 PLA2G12B CAPG RHPN2 EFCAB3 RPS14 GP5 GATA6 TMC6 CNBP TSPAN32 GMFG WT1 TGM2
GALM STXBP2 VASN HCLS1 TUBB1 NAGS IL40 GP9 CDC25B LCAT CD47 TTC7A CREB3L3 TMEM256 SLK DNAH8 E2F4 PABPC1 MRTO4 F11R ATP1B2 PLCG2 FGA MIOX FRRS1
CGN MPL MYLK3 NCOA4 TOM1L1 AQP8 AMPD2 TGFB1 ITGA9 GPR146 RBMS1 AGT GATA1 FIGNL1 GCLM PFAS MTFP1 DES SMTNL2 ALDH9A1 KHK DSPP HACE1 BTK EHBP1L1
DSC2 ZFP36L2 DLC1 DOK1 BMP2K CSF2RB RNF123 SGK3 SFXN2 PLA1A CTSG PNPO NFKB2 SCARB1 PHGDH C1orf116 VTN FERMT3 MAFK CDKN1A PRSS8 UCP2 GLTPD2 UPK3B DEK
ALOX12 MAOB SLC16A6 PPFIBP2 CDC6 MIMS2 MIF4GD FGFR4 CPD REEP6 CCNG1 UROS RIPK1 TBC1D2B GC CA2 FCN1 RINL HMCN1 KLF1 PACSIN2 MYRF SLC25A38 PLIN2 SRGN
BLVRB WRN SLC26A1 MAT1A TMEM150A TLN1 RPL41 AADAC TNNI1 P3H1 EXOC3L4 TARS2 RAB43 FN1 RNF213 SORD ABCB10 ISCA1 LAPTM5 ARHGAP4 DMTN NHLRC4 SERPINF1 UAP1L1 ORC5
UNC13D EPOR LRRC32 APOM QPRT M1AP SERPINA7 GLRX5 ARHGAP22 KRT8 ITGB3 AHSG SKAP2 CA1 STAB2 ARHGAP30 PLAC8 MCM2 MYH9 SDC4 KIF12 PAPSS2 ITGB2 SERINC3 EAF1
MARCO TBXAS1 SLC5A2 MTTP MOV10 MCOLN2 C5 MARCHF2 NUCLEOLIN APCS SERPIND1 INSC GDF3 MFSD2B BIRC5 F7 CPB2 RMC1 ABCB11 HECTD1 ELANE ASS1 A1CF NHERF1 RPL3
SPI1 SOAT2 VAV1 SLC25A39 CRLF3 FZD4 BAG2 ATIC OAF TCF21 EPHA1 CYTH4 LRPPRC COL5A1 DNAJA4 SMARCD2 BRPF3 PRDM6 NXPE2 RECQL4 PGP ADGRF1 SYNE1 DQX1 TTN
CHMP4C C8A MALT1 HEMGN IL1R1 CEP76 ITSN2 HOXB5 AFG3L2 TRAM1 ESPL1 TAL1 NTF4 KLF16 SNX22 LRRK1 NBEAL2 APOC3 HORMAD2 ITGB7 SYK HSPA5 VCL ATP13A3 STK4
MARCHF3 EXOC3L2 MAN2A1 PLEKHO2 ZBTB7A ATP2A3 POPDC2 FAH PODXL CD44 ITGAL ABCC6 PPP1R15A LYN RASSF3 HPD PCDHA6 DNA2 MGST2 PRXL2C MICAL2 ITIH3 SLC40A1 TMEM176A MYB
LMNA AMPD3 SALL4 GUCD1 AGXT TLCD1 HK1 BCAT2 RGS10 ADRB2 EGFL7 ACSL1 TMEM120B GPC3 GCKR HOXA2 STAT5A ALDH8A1 ABCG2 PIGQ ARRB1 DEF6 ACHE KRT19 NEK8
B3GALNT2 EEF1B2 SMIM1 WNK4 LY75 HTRA2 TNNC1 PPP1R9B GADD45A TSPO2 TM4SF5 ITGA5 NET1 GRHPR SLC38A4 TMEM37 HGD SEPHS2 NFE2 PLOD1 SLC16A12 TMEM64 PCSK9 P2RX1 CASQ2
BAIAP2L1 MYL7 ALB MAGT1 ITIH1 PTPN6 C1QTNF12 HOXC5 SLC17A3 PIK3C2G ICAM1 SLC66A2 GYS2 PNPLA7 TUBA8 CD38 FLT4 PTBP3 PNP HPRT1 TINAGL1 ICAM4 MGMT DSG2 KRT20
RAB3IL1 MRAP TSPAN4 MC2R TRIM25 DAPK2 KRT18 HSD3B1 NSUN2 GCNT1 TPCN1 ARHGAP19 FYB1 LBR TENT5A PLEKHG3 FUCA2 APOH HOXA3 ATP2B4 DDX21 TMEM40 ARHGEF16 RPL13A ITPR3
LSP1 RBP4 PRSS50 LACTB2 NHP2 LEAP2 FOXF1 PRG3 CCDC27 COL27A1 FABP1 VPS13C HESX1 HP CHCHD10 SLC35A3 TNFSF14 HAAO SMAD6 TMPRSS2 TUBA1C TMPRSS6 ZBTB7B RAB17 MPPE1
SPINK1 APOC2 TRIM14 IFI30 PGLYRP2 LYAR VSIR CAST ADM2 MGST3 JAK3 TXNRD2 FTCD NR1H3 KRT7 HEBP1 RPL39 AHNAK PRKAB1 BLVRA CFB TFR2 ESYT2 CDK18 GATA4
APBB1IP HIF3A G0S2 DOCK2 SLC19A2 IL11RA PTK2B COLEC10 PPAT ERMP1 ADAM12 SLC39A4 SLTM RIPK3 LTF ALAD ALAS2 ARAP3 TRIM10 PLEK2 MCM5 RREB1 UBAC1 PYCR2 LPCAT3
FOXO3 DNMT3B IGF2 ALS2CL POP5 SH3TC2 NOP2 FOXA3 H6PD HOGA1 C1RL SH2D4A STX2 SLC71A2 AASS SLC11A2 TCIRG1 ERO1A HDGF SMIM22 INTS6L MKI67 COX17 ANP32B TSPO
DEPTOR CTSB FAM120A ASNS GDF10 EDEM1 UBASH3A BAMBI MBNL1 TLCD2 SLC43A1 DKC1 IGFALS PAH HPN TAP2 BBOX1 LGALS3BP BMP10 TMEM125 ACTN4 ADRA1D LECT2 CAPN6 DUSP9
COLEC11 IRAG2 BHMT2 SLC22A4 AGXT2 MYO1G RELT FKBP11 PPAN GNL3 CITED4 RUSF1 NSMAF SLC41A3 DNAJC22 COL6A6 ZDHHC14 AGMAT TMEM97 MINPP1 PIEZO1 EIF4EBP1 LARP1B RPS27A RGCC
EIF2AK1 ERFE MAP2K3 RUNX1 MLXIPL RIPOR3 DNAJC3 CD2AP TNFAIP2 ITM2A E2F2 GPRC5C HOXB2 ST3GAL1 MUC13 HAND1 SLC4A1 KLB ARPC1B DGKZ LYL1 NADK2 CASP8 TNRC18 HNF1A
APOA1 AQP3 OIT3 EMILIN1 VAMP8 SLC7A2 CPM MAPKAPK3 MNS1 GCHFR PGCKA1 SMIM3 INKA1 ABHD14B ACKR5 TST ARHGAP45 BCAM LIPC GLUD1 CD82 FZR1 SLC43A3 UROD GFI1
PARVG NMNAT3 GCAT JCAD ANK1 PKHD1 C2CD4A ACAP1 GSN ENDOD1 DHRS3 SEC14L2 ASB17 F12 GRIN2C OTC CCND3 HOXA5 KMO GDF6 M6PR MYC RPS18 MYH7B TRH
GCGR RASGRP2 SLC2A1 RTP3 SLC35D1 PPP2R1B RAB20 ACOX2 GPX1 CEBPE MAN2B1 GNA15 FKBP9 RBM38 LAMA5 TGFBR3 ABCA1 SYNGR2 SPHK1 POLA2 TM4SF4 AFF1 UBE2L6 STK10 XK
LIN28B RPLP1 SLC1A5 RBM43 UROC1 CLEC14A GYPC CCNF C2orf72 SH3BP1 RPIA ETFB KNG1 PLG HOXB4 UPB1 GSTT1 PPP1R15B HMGCS2 IRF6 SLC14A1 KCNN4 C16orf54 RPS2 BIN2
EMC9 NCKAP1L SOWAHA ADPGK FEN1 LARP1 HOXA4 SLC25A21 GATA5 HTATIP2 TREML2 PROZ SLC16A10 DAPP1 HOXA1 LACC1 TGM1 GCLC SLC17A9 PTPN7 MYBL2 NARS1 KTI12 GLYCTK CDR2
GFAP NEU3 TMOD1 MPZL2 YBX3 OPTN DOCK8 ACP5 MICALL2 ALDH4A1 ANXA11 HGF GSS CREB3L2 PKLR SCLY TESPA1 SLC27A2 EPB42 LIFR PRODH2 S100A8 HMBS RAB11FIP1 MREG
HSPD1 SEMA3D PKHD1L1 ADAMTS13 ADGRG3 GADD45GIP1 AMDHD1 SIGIRR EMILIN2 SLC38A5 ARHGEF1 APOF STAT6 SHBG NAGA STK26 PDZK1 VAMP5 ABCB6 MYBBP1A ABCC2 NECAP2 HOXB3 SRM FN3K
SUSD1 PLPPR3 TTLL10 NOSTRIN PPOX SIPA1 LDHA HKDC1 MOCS1 MAVS GPR39 JOSD2 SLC25A13 PHETA2 SELENOP DPP4 RPL12 RPL11 IL33R TBX20 B4GALT1 ARHGAP9 CCDC92B WDR43 MCC
PLA2G12A UBA7 FAM78A RAB27A STAB1 ANKLE1 ADK RPSA TRIM71 NAT10 E2F8 RHCE NPM1 CARD10 MUC6 STARD10 FAM167B PTGR2 SLC16A3 GDF15 REEP4 NT5E SHMT2 TAGLN2 GUSB
POLR1B ADRA2B CHDH MKNK1 AGFG2 PPP2R5A C8B ELL2 RHBDF2 PPARA CFI ATP1A1 NAPRT TFRC TRIM56 CD37 NCF1 MCRIP2 PTP4A3 ADCY7 RAD23A PNLIPRP1 SLC16A1 APOC1 CD55
PON2 ARAP1 AHCY FPGS SH2B3 ACADL SNCA BAZ1A OSGIN1 CYBA RPLP2 PRSS57 BCO1 SLC25A42 CEBPA SLC25A37 GFI1B FAM111A RFFL APOE SMIM5 PARP10 KANK1 ANPEP HSD17B2
SGMS1 RHBG AHR GHRL COL14A1 HSPG2 RAB44 C8G C5AR2 EIF5A HOXB6 SACK1F HELZ2 APOBEC3H APRT PHOSPHO1 MBD2 CPN2 PTPRCAP FADS6 KEL C1QBP AHCTF1 DMGDH UPK1B
RIN3 MTHFD2 APOC4 SLC6A13 PABPC4 SPATA22 ART4 OSTF1 MGAM ST3GAL5 VWCE NUBP2 GRB7 PTBP1 TRAK2 CCNE1 LIN28A FHDC1 RPS3 IGF2R ORC1 METAP2 TUT7 SASH3 NPM3
MOGAT2 ODC1 DGAT2 SHC1 COX6B2 OLFM4 SLC39A5 EPHX2 IRAG1 SERPINF2 HGFAC ZC3HAV1 ASGR2 SERPINC1 FABP2 CERCAM AFM NCKAP1 SLC2A2 ZFPM1 MPP1 ARHGDIB LMO2 ARFGEF2 ASF1B
RRBP1 SACK1G DHRS11 SNTB1 PTGS1 PDGFRA ATP7B SLC39A8 KLKB1 NEURL3 ARID3A APOA2 DLK1 DOK2 SLC68A1 DERA FXYD1 FECH RAC2 GGT1 SERPINB10 CPOX ANXA4 KIAA0040 PTDSS2
BTAF1 SLFN14 HADH EXOSC5 PUS7 SLC29A1 P2RX4 ANKRD9 SGPP2 NRROS GJB1 APOB CDC50B SLC7A9 PLAAT3 ESRP2 ACY3 PLCB2 SSX2IP PRDX3 PCBD1 P2RY2 CDC34 MAP4K1 ITGA2B
IGSF1 SOD3 TMBIM1 PLA2G4A ANKS4B TMCC2 MOGS PCTP NOC2L TOMM5 CREG1 PDIA5 ACAA2 RANBP10 PITRM1 RGN THEM6 CAVIN2 PF4 SLC6A9 COQ8A HNF4A PSEN2 REC114 SYNJ2
FGB ABCC4 MCM3 SERPINA10 ACOT11 STAT5B CANT1 CTSD SAMD11 GNMT H1-1 HPX IKBKE IRAK2 MYD88 AQP9 MMP19 INPP5D CITED1 RBPMS TMEM63A RPL27A MUC16
